CPC006 SNUC4 6H-BRD-K05649647-20.0
Homo sapiens, Enrichr library LINCS L1000 Chem Pert

Set type: genes differentially expressed after treatment with a drug or compound
Resource: https://clue.io/

Up-regulated or higher (56):
- EPS8L1 (EPS8 signaling adaptor L1)
- BCAR3 (BCAR3 adaptor protein, NSP family member)
- ADH5 (alcohol dehydrogenase 5 (class III), chi polypeptide)
- ATP2B2 (ATPase plasma membrane Ca2+ transporting 2)
- GAPDH (glyceraldehyde-3-phosphate dehydrogenase)
- CSNK1A1 (casein kinase 1 alpha 1)
- KRT5 (keratin 5)
- PLXNA1 (plexin A1)
- OGFOD3 (2-oxoglutarate and iron dependent oxygenase domain containing 3)
- CALCRL (calcitonin receptor like receptor)
- ASRGL1 (asparaginase and isoaspartyl peptidase 1)
- CBLL1 (Cbl proto-oncogene like 1)
- CRELD1 (CRELD disulfide isomerase 1)
- DIMT1 (DIM1 rRNA methyltransferase and ribosome maturation factor)
- NR0B1 (nuclear receptor subfamily 0 group B member 1)
- CA14 (carbonic anhydrase 14)
- CYLD (CYLD lysine 63 deubiquitinase)
- GOSR2 (golgi SNAP receptor complex member 2)
- HTR5A (5-hydroxytryptamine receptor 5A)
- ERLIN1 (ER lipid raft associated 1)
- RFX1 (regulatory factor X1)
- BECN1 (beclin 1)
- C5 (complement C5)
- TRIM13 (tripartite motif containing 13)
- PIN1 (peptidylprolyl cis/trans isomerase, NIMA-interacting 1)
- ABR (ABR activator of RhoGEF and GTPase)
- CRY2 (cryptochrome circadian regulator 2)
- CA6 (carbonic anhydrase 6)
- JADE2 (jade family PHD finger 2)
- ABCA1 (ATP binding cassette subfamily A member 1)
- DOCK6 (dedicator of cytokinesis 6)
- PKP3 (plakophilin 3)
- CRYGC (crystallin gamma C)
- NRP2 (neuropilin 2)
- CCL25 (C-C motif chemokine ligand 25)
- CPED1 (cadherin like and PC-esterase domain containing 1)
- SLC25A13 (solute carrier family 25 member 13)
- ALG8 (ALG8 alpha-1,3-glucosyltransferase)
- RECK (reversion inducing cysteine rich protein with kazal motifs)
- SLC30A10 (solute carrier family 30 member 10)
- FBXO9 (F-box protein 9)
- H2BC5 (H2B clustered histone 5)
- CRYGB (crystallin gamma B)
- RPA2 (replication protein A2)
- FSCN1 (fascin actin-bundling protein 1)
- ELAVL1 (ELAV like RNA binding protein 1)
- NOVA2 (NOVA alternative splicing regulator 2)
- C2CD5 (C2 calcium dependent domain containing 5)
- ALOXE3 (arachidonate epidermal lipoxygenase 3)
- CDK13 (cyclin dependent kinase 13)
- AURKA (aurora kinase A)
- NR0B2 (nuclear receptor subfamily 0 group B member 2)
- COL4A3 (collagen type IV alpha 3 chain)
- FAM66D (family with sequence similarity 66 member D)
- SLC22A1 (solute carrier family 22 member 1)
- CRYGA (crystallin gamma A)

Down-regulated or lower (72):
IGFBP1 KIF17 OPRM1 ARHGAP19 ARHGAP28 HMOX1 CD86 CRISP3 ACO2 CD8A TGFB1 DICER1 IFT81 AVEN EIF5A CEP68 KIAA0319L HSPA1A ABCF3 NRG1 HIC2 AAGAB ITGB3 ADCK2 CD320
GRIN1 TATDN2 GM2A ATP6V0E1 ENSA ACTL7A ASAP3 ARHGAP33 ATOX1 ASPH FKBP1A TUBB6 TIMELESS MIA2 CAD CDK10 ASF1A EML3 CDC25B NOLC1 AHNAK CLU FOXG1 COIL ANXA11
PPP4C RETREG2 UBE2L6 ADARB1 BICD2 CASP10 PDPK1 ARHGAP35 COX5A ASMT BBS4 ARHGAP22 ATXN7L1 HBB EMC8 HFE ABCF2 APRT ITGB5 ATP6V1E1 ANKRA2 CD4
